BRD-K59984972
Homo sapiens, Harmonizome dataset LINCS L1000 CMAP Chemical Perturbation Consensus Signatures

Set type: small molecule perturbation
Association: gene-small molecule associations by differential expression of gene following small molecule perturbation
Measurement: gene expression by L1000 assay

Increased expression (300):
RPL32, RPS23, SCNN1B, RPL37A, JPT2, STRA6, SLC6A7, RPL23A, ACSF2, ITGA10, CD1A, TPSD1, TAF6L, DNAH3, POLR1E, VGLL1, IGFBP3, RPS18, ADPRH, CST6, PFKFB4, GUCY1B2, PCDHB1, SLC5A2, NFX1,
TBC1D22A, PIK3C2B, OBSCN, APOBEC3C, CDK2, ADAT1, PLA2G4A, HIPK2, ATP12A, AMHR2, MELTF, ADCY6, PODNL1, NFIC, RASGRF1, DUOX1, SLC13A3, GJC1, ADGRG6, RPL41, CDK3, PRDM13, SCGB1A1, SCAND2P, NAAA,
C11orf16, ARHGEF5, COQ4, IL17RC, LETM1, CYP2A13, DOCK1, FRMD1, FCN3, FASN, TNPO1, ADAM11, TYRP1, HTR1B, DLX4, AP1B1, IL1R1, RBMS2, HLA-DMA, MAP3K19, CYP2F1, DHX58, TFPI2, FLVCR2, HDAC11,
PTPRU, MDN1, CACNA1F, ALOX15, RPL31, ACE, EPB41L4A, LRRC23, MALL, PHACTR4, MCPH1, DLEC1, GPR173, RPL30, GPR137, FGF6, MKS1, PRKD3, VIPR1, PIAS3, HERC2, CNTN2, RBPJL, GGT5, PPIEL,
B3GNT4, OSBP2, TSPAN1, TRPC2, HAAO, RARRES1, LUZP4, MBTPS2, DKK4, BAZ1A, RTL8A, SYNPO, MTHFR, LINC01260, THBS3, PXMP4, AQP6, ABCA4, SMARCC1, SLC5A5, ABCC1, SLC16A10, SLC13A2, NDUFAF3, SMARCA5,
TRIM17, ALDH3A1, ALDH3B1, LINC01565, CHPF2, LY6E, SLC66A1, PZP, NEK3, CD1B, ADAMTS13, IL36R, PLAU, YIPF2, PHF10, FZD8, RORC, FRMD4A, PEX2, SDC4, KANSL3, SLC6A4, LRBA, PHKG1, MYO1E,
CFAP45, PLCB2, LDOC1, GPR143, LCAT, CCDC33, STX4, GPRC5A, KCNA2, NBR2, TP53TG1, RPL13A, TRPV4, GPAA1, PRRG2, EFR3A, NEIL1, MPHOSPH8, MLN, DTX2, CCDC170, JAG2, S100A3, CIDEA, DCT,
DENND1C, ABCD1, MIA, KLF3, WIF1, BIRC3, TFCP2L1, MAP3K10, CCL22, SCRN1, MYCNOS, AMBN, SAMD4B, OR2F1, NIPAL2, NFKBIE, CLDN15, CBR3, ANKRD40, CCL1, CAV1, TAPBPL, C1QL1, OCA2, NCK2,
ANO10, TRIM14, TMEM143, AP2B1, KANK2, CC2D1A, TTC21B, MTMR1, REC8, TRPM6, RDH16, YIF1B, WWC1, DCHS2, LENEP, HSF4, NTSR1, C3orf36, RGS20, CELSR1, FOXF2, TCIRG1, ERVMER34-1, GPRC5B, DLX6,
WDR4, ITPR3, OSMR, SLC17A5, PRSS22, PAAF1, TEKT2, OR12D2, ACACA, WNT7A, SNF8, GGTLC1, PTGS2, FEZ2, PPIA, PIR, DNAAF8, ZBTB7B, MDC1, SMO, ERN2, DNPH1, CLMN, AP4M1, HROB,
FAM215A, MRTFB, EFHC1, LMX1B, CYBRD1, SLC29A1, FOXJ1, CRYBB3, ASH1L, NCKIPSD, CA6, GALT, CDKL2, PDK3, WFDC2, ACO1, FMO4, FGF3, TAPBP, FBXL8, SIT1, COPZ2, PFKFB1, ARSD, WNT5B,
HLA-DRB6, HLA-DQB2, CPOX, SNX29, BATF, DST, EBI3, TRAF1, SULT1B1, HLCS, SRCAP, KCNF1, RPL19, P2RX4, CIDEC, CYP4F12, PPIL6, SLC22A5, CEP170B, DNMBP, STEAP3, ST8SIA4, RANBP17, JPH2, IDUA

Decreased expression (259):
PCDHA2, VPREB1, HTR2A, CADPS, SNAP91, NAP1L3, KCNB1, MYH8, NR1I2, GNRHR, CDKN2D, ECSIT, PTTG1, STMN2, CCND1, TUBA1B, ARHGAP6, SERPINB1, OR2B2, ELAVL4, DGKB, RAI2, B3GALT2, TCEAL2, PDZRN4,
ZEB2, CYP7A1, TRPC4, OTOR, H2AZ1, TAS2R16, CTAGE1, WASL, LRRTM4, SCGN, MROH9, FGF12, DACT1, SGCG, TNFAIP6, TLR8, ZFP36, CUL5, LGR4, LPAR4, KIAA0408, RAG2, MIA2, SP4, LGALS4,
CMKLR2, RNF19B, NAA50, IL1RAPL1, CEACAM7, RPH3A, CDK5R2, MORC1, NNAT, SLC17A6, YRDC, DCX, ZNF423, LRRC2, FAM13C, TBCB, MAGEB3, PNLIP, ZNF345, ADGRB3, LIPG, SYCP1, CADM3, CRNKL1, NR1D2,
ATP1B4, GMEB2, OLFML1, ITGA1, SHISAL1, MYT1L, KLHL41, CUL2, PTPRN, IL1RN, SH3GL2, NFASC, PRSS8, NLRP3, DPYSL4, VIP, RIMBP2, DGKI, AZI2, CALCB, FCN1, KLF2, MYF5, ADGRL4, SCGB1D1,
TMED2, FGF7, CCL20, TTC33, ATG10, MAPK6, ABCA11P, TMEM35A, KANSL1L, TEX41, TUBA1C, IFRD1, ZMIZ1, ENOX1, POLR3B, POU1F1, TSBP1, ZNF80, NR3C2, FAIM2, CDKN1B, SCARF1, APOBEC3A, ADAMTS5, DUSP6,
RERGL, YARS2, PPP2R2B, CCDC144A, DFFB, FBXO4, ADCYAP1, SORL1, IAPP, LIG4, RP2, PRKG1, NLGN4X, MYH3, HBEGF, ZFP37, RAD21L1, TYMS, CAMTA1, SLC44A1, PADI4, MSX2, MMP1, DNM1L, RIT2,
ISL1, NDUFS7, DNMT3B, EPPIN, DSC2, TXNRD1, TSPAN2, PIN1, SPP1, H2AX, CYRIA, PDS5B, IGSF6, MRPL4, CBX4, EIF1, PCNX4, HERC4, PPP1R12A, KHDRBS3, MCF2L2, NPVF, ABI3BP, BLZF1, PCDHB8,
CBLB, MAGEA8, HTR2C, GRM6, MTUS2, CDH2, PPP1CC, ZNF234, CDC34, STAMBPL1, TMEM186, VPS8, BAHCC1, KNL1, FPR2, MBNL3, TRIB3, APOA2, MAP2K2, FXYD6, SYN3, LDLRAD4, MARCHF3, ENC1, TXNL4B,
CA10, SYPL1, RAVER2, TNNT2, ACTA1, ARG2, ELF2, DDX25, HNMT, CNKSR2, ANKRD1, KIN, CD93, TSHB, FXR2, SRPK2, ZIC3, ARID4A, ZNF157, MSTN, LIN37, CD200, LCOR, JUP, PRRC1,
PMCHL1, KRTAP4-7, ABAT, OLFM4, SEMG2, ICAM2, KRT34, ATG101, NLGN4Y, LILRA3, GRM7, RAD17, DLG2, PIWIL1, ADAMTS20, ARMCX1, DDX43, ADAM7, ADAM2, RIC3, GTPBP10, OR6A2, PJA1, PRL, GATA6,
AOAH, KIF1A, CNGA3, DUSP26, STUB1, ACTC1, LRRC40, C1orf105, UPK3A
